Gene list: BRD-K06436323_3-ethyl-6-{4-[3-(trifluoromethyl)phenyl]piperazin-1-yl}pyrimidine-2,4(1H,3H)-dione_A375_24.0_h_10.0_um
Species: Homo sapiens
Database: Harmonizome dataset LINCS L1000 CMAP Signatures of Differentially Expressed Genes for Small Molecules
Set type: small molecule perturbation
Association: gene-small molecule associations by differential expression of gene following small molecule perturbation
Measurement: gene expression by L1000 assay

Increased expression (61):
- GRB7 (growth factor receptor bound protein 7)
- TGFA (transforming growth factor alpha)
- NMB (neuromedin B)
- SUSD4 (sushi domain containing 4)
- SMC1A (structural maintenance of chromosomes 1A)
- IGFBP2 (insulin like growth factor binding protein 2)
- FST (follistatin)
- P4HTM (prolyl 4-hydroxylase, transmembrane)
- CTSB (cathepsin B)
- AKR1B10 (aldo-keto reductase family 1 member B10)
- COL4A5 (collagen type IV alpha 5 chain)
- PGAP3 (post-GPI attachment to proteins phospholipase 3)
- S100A8 (S100 calcium binding protein A8)
- ENPP2 (ectonucleotide pyrophosphatase/phosphodiesterase 2)
- AKR1C3 (aldo-keto reductase family 1 member C3)
- KDM6A (lysine demethylase 6A)
- ARG2 (arginase 2)
- IRAG2 (inositol 1,4,5-triphosphate receptor associated 2)
- NDRG1 (N-myc downstream regulated 1)
- DENND1B (DENN domain containing 1B)
- FCGBP (Fc gamma binding protein)
- SERPINB3 (serpin family B member 3)
- SLC5A6 (solute carrier family 5 member 6)
- PBX3 (PBX homeobox 3)
- CA2 (carbonic anhydrase 2)
- FGFR1 (fibroblast growth factor receptor 1)
- POU2AF1 (POU class 2 homeobox associating factor 1)
- MUC4 (mucin 4, cell surface associated)
- TSPAN7 (tetraspanin 7)
- BACE2 (beta-secretase 2)
- S100A9 (S100 calcium binding protein A9)
- KRT13 (keratin 13)
- KIZ (kizuna centrosomal protein)
- C1orf116 (chromosome 1 open reading frame 116)
- 1060P11.3
- PLTP (phospholipid transfer protein)
- SAT1 (spermidine/spermine N1-acetyltransferase 1)
- MMP14 (matrix metallopeptidase 14)
- COLEC12 (collectin subfamily member 12)
- CHST2 (carbohydrate sulfotransferase 2)
- ZFP36L1 (ZFP36 like 1 zinc finger CCCH-type)
- LAMP1 (lysosome associated membrane protein 1)
- DUSP22 (dual specificity phosphatase 22)
- UBE2J1 (ubiquitin conjugating enzyme E2 J1)
- TUBB2A (tubulin beta 2A class IIa)
- PPBP (pro-platelet basic protein)
- FLNB (filamin B)
- GPC3 (glypican 3)
- HOMER3 (homer scaffold protein 3)
- SPINT2 (serine peptidase inhibitor, Kunitz type 2)
- EXT1 (exostosin glycosyltransferase 1)
- SLC7A8 (solute carrier family 7 member 8)
- CD40 (CD40 molecule)
- ST6GAL1 (ST6 beta-galactoside alpha-2,6-sialyltransferase 1)
- SPON2 (spondin 2)
- PFKP (phosphofructokinase, platelet)
- DEFA5 (defensin alpha 5)
- HHEX (hematopoietically expressed homeobox)
- ADM (adrenomedullin)
- S100A7 (S100 calcium binding protein A7)
- SPRR3 (small proline rich protein 3)

Decreased expression (106):
ACADM ACAT1 AHR AOX1 APOC1 APOD AREG ARHGAP29 ATF1 BET1 C3 CAPZA2 CDK4 CEMIP2 CEP57 CETN3 CHEK1 CP CPM CRYZ CTH CXCL12 CXCL9 DAB2 DLD
DNAJC12 DUSP10 DYNLT3 EBNA1BP2 EGR3 EIF5A ELOVL6 EPB41L2 ERBB3 EREG ETNPPL ETV1 FABP7 FBLN5 FOSL2 G0S2 G3BP1 GGH GOLT1B GPRC5B GPSM2 GRIA2 IGF1 IGFBP7 IMPA1
KCTD3 KDM5D KLHDC2 LUM LYPLA1 MAN1A1 MAP7 MET MPZL1 NETO2 NMU NR2F1 NRIP1 NUSAP1 OLR1 OXCT1 OXR1 PAICS PAPSS2 PBK PCSK1 PDE4B PIEZO2 PIK3R1 PKP2
PNMA8A PRKACB PRPF4 QDPR RABGGTB RASGRP1 RECQL RHOBTB3 RIDA RNF167 S100A13 SCNN1A SLC16A6 SLC25A4 SLC38A1 SMC3 SNAPC1 SORBS1 SSX2IP STX1A SULF1 SULT1C2 TAF1D TCIM TFPI
THBS1 TOP2A TSPAN13 UFM1 USP1 ZEB2
